# App OE mouse GSE1556 sample 900

Organism: Mus musculus
Source: Enrichr library Gene Perturbations from GEO
Set type: genes differentially expressed after knockdown, knockout, mutation or overexpression of the named gene
Resource: http://www.ncbi.nlm.nih.gov/geo/

Up-regulated or higher (292):
Dync1i1, Tuba4a, Rpl7, Gabra2, Yipf4, Psma4, Atp6v1d, Rpl37a, Npepps, Ftl1-ps2, Rbx1, Rpl41, Ndufs6, Tpi1, Pafah1b1, Tmx1, Uqcc2, Uqcrc2, Mt1, Nnat, Rnf11, Eif3k, Rps10, Kcnma1, Myl12a,
GM20341, Agpat1, Rhoc, Lypla2, Eno1b, Txnl4a, Ube2l3, Cyc1, Immt, Spg21, Cdkn2d, Rpl21, Tro, App, Rnf167, Dynlt1a, Arl6ip5, Snrpb, Prdx1, Mfge8, Mycbp2, Ptk2b, Egln2, Tmed9, Rps7,
Snrnp25, Gpam, LOC674800, Chchd10, Med27, Kalrn, Tuba1b, Gng5, Calml4, Rps2, Gpd2, Npc2, Igf2, Ldb2, Ap1s1, Rps24, Rpl37, Ly6h, Fmc1, Slc12a2, Dynll2, Tcf4, Hypk, Rpl34, Ndufab1,
Tmem119, Polr2m, Spats2, BC026585, Sez6, Timm8b, Rpl10, Hint1, Smdt1, Aqp4, Igf2bp2, Hsp90aa1, Anapc11, Arxes2, Rps23, Lmo4, Ptgds, Mark2, Mtch2, Gng3, Igfbp2, Htra2, Tubb5, Snrpd2, Cox7c,
Cstpp1, Psmb10, Rpl8, Snx6, Slc32a1, Atp1b3, Mt2, Cct7, Atp5pf, Rplp0, Atp5mk, Hsbp1, Nav2, Fezf2, Bsg, Rpl7a, Ap3b1, Ubb, Uqcrq, Rps6, Vps28, Psma2, Ap2b1, Pspn, Ap2m1,
Nkiras1, Ago2, Ppp1r18, Lamtor2, Dap3, Grcc10, Vsnl1, Actb, Rpl22l1, Ppp2r2b, Ybx1, Dstn, Phpt1, Chd4, Mef2d, Rpl3, Ndufv1, Resp18, Dnajc8, Atp5if1, Ifi27, Hcfc1r1, Rab6a, Rufy3, Tmsb10,
Cstb, Ttr, Psma5, Rpl28, Rnf145, Gatd3a, Cops6, Cox6c, Atp6v1e1, Hbb-b1, Glul, Vti1b, Cntn1, Med1, H2-T18, Psap, Dcn, Glmp, Tuba1a, Rps18-ps6, Tubb3, Ngef, Tomm34, Rnasek, Gm10221,
B2m, Acly, B4galt2, Ywhag, Ctnnb1, Cox7b, Rragc, Sqle, Rplp1, Atox1, Ap3d1, Chgb, Sf3b1, Acaa2, Flot1, Cck, Gnao1, Peg3, Rps16-ps2, Pdap1, Tmx2, Nomo1, Gnas, Syt1, Cox5b,
Ilrun, Ndufs5, Mcrip1, Zwint, Sdhb, Gh, Dctn3, Ctsd, Ndufa5, Rnaset2a, Gm4354, Ubl5, Psmc6, Psmd4, Erdr1x, Pfkm, Sgk1, Cox6a1, Kcna1, Ramac, Mapk8ip1, Dbi, Esd, Hba-a1, BC023829,
Fxyd1, Gabrb1, Ndufb5, Vps26b, Gsk3a, Pabpc1, Slc35b1, Rps28, Arpc3, Sem1, Kl, Ubc, Llgl1, Cox17, Unc119b, Atp5mj, Dlg4, Ptpre, Mrpl30, Uchl1, Ndufb7, Taf9-ps, Ypel3, Rsrp1, Imp3,
Tpgs2, Zmynd11, Nap1l2, Ndufc1, Rraga, Nop10, Rpl10a, Enpp2, Tff1, Skp1, Rps11, Gm15772, Psma3, Pomp, Uqcr10, Rpl23a, Rpl18, Cirbp, Elob, Gm11353, Cd63, Jarid2, Fdps, Uqcrh, Oga,
Lbp, Scd2, Srsf2, Bpnt2, Timm23, Arl2bp, Dnaja1, Alk, Ank3, Ly6c1, Atp6v0e2, Vps4a, Snhg6, Nudt19, Ndufa7, Apba2, Snrpa

Down-regulated or lower (308):
2900097C17RIK, Ache, Actl6b, Actr3, Adam11, Adcy2, Adgrl1, Adora1, Agrn, Ahcyl1, Akr1a1, Alad, Aldoa, Aldoc, Alg2, Ankrd13c, Anxa11, Aplp2, Apoe, Arf1, Arf4, Arglu1, Arhgap39, Arhgdia, Arhgef25,
Arl1, Armc1, Astn1, Atp1a2, Atp2a2, Atp6v0b, Atp6v0c, Atp6v0d1, Atp9a, Atxn7l3, Atxn7l3b, Basp1, BC094435, Bcan, Bin1, Bnip3l, Bok, Brk1, Btbd3, Bzw1, C1qc, Cab39, Cacnb3, Cadps, Calm1,
Camk2b, Capzb, Cdk16, Cfl1, Cherp, Chpf, Ckb, Clk1, Clptm1, Cltc, Cnih2, Cog6, Copa, Coro2b, Cpe, Cplx1, Cpne6, Crmp1, Cs, Csnk1g2, Csrp1, Cst3, Cttn, Cx3cl1, Dbnl,
Dcaf12, Dctn1, Ddx5, Dkk3, Dmtn, Dnaaf10, Dpp8, Dync1h1, Eef1a1, Eef1a2, Eef2, Egln1, Ehmt2, Eid1, Eif1, Eif3c, Eif4a2, Eif4g3, Elovl5, Eno2, Epn2, Etnk1, Fkbp1a, Fkbp8, Fscn1,
Fth1, Fto, Fyttd1, Gabarap, Gabbr1, Gad1, Gars1, Gdi1, Git1, Glrb, Gm10845, GM19558, Gnai1, Gnai2, Gnb1, Golm1, Gpm6b, Gria2, Grina, Hdgf, Hivep2, Hmgb1, Hnrnph1, Hp1bp3, Hsp90ab1,
Hspa4l, Hspa9, Hspd1, Hsph1, Htra1, Itfg1, Itm2c, Itpkb, Jund, Kcnab2, Kcnq2, Kif1a, Ldha, Leng8, Lmo7, Lrrc58, Ltbp4, Map1lc3b, Map2k4, Mapk14, Mapk3, Mapk8ip3, Mapk9, Marchf6, Marcksl1,
Mast3, Mat2a, Matr3, Mecp2, Mir686, Mlf2, Mobp, Morf4l2, Pfn2, Mrfap1, Mrto4, Mt3, Myef2, Mypop, Napa, Ncdn, Nckap1, Ncor2, Ndfip1, Ndrg2, Ndrg4, Ndufa2, Nefl, Nek7, Nell2,
Neurod2, Nherf1, Nisch, Nop53, Npdc1, Nptn, Nptx1, Nr1d2, Nrdc, Nrgn, Nsf, Nudt3, Olfm1, Pcdhga10, Pcnp, Pcsk1n, Pde1b, Pdha1, Pdhb, Pdxk, Pfkl, Pgam1, Pgk1, Pkig, Pld3,
Plp1, Plppr2, Ppp2r1a, Ppp2r5a, Ppp2r5c, Ppp3ca, Ppp3r1, Prdx5, Mbp, Prkaca, Prkcb, Prkce, Prkcg, Prkcsh, Pkd1, Prnp, Psd, Ptma, Ptms, Ptov1, Ptpa, Ptprs, Pum2, Qdpr, Qki,
R3hdm1, Rabac1, Rabgap1l, Rac1, Rap1gap, Rap1gds1, Rasgrf1, Rbm4b, Retreg2, Rhob, Rnf10, Rnf208, Rpl13, Rpl5, Rrp1, Rtn1, Rtn3, Rundc3a, Scg5, Schip1, Scn1b, Scx, Sdhd, Sec14l1, Septin5,
Sez6l, Sf3a2, Sh3gl3, Sirpa, Slc22a17, Slc27a1, Slc7a5, Smap2, Smim48, Sncb, Snx3, Sod1, Sparc, Sparcl1, Spock1, Spock2, Sprr1b, Sptan1, Sptbn2, Srsf9, Sst, St6galnac5, Strap, Supt5, Susd6,
Syn2, Syp, Tef, Thra, Thy1, Tle5, Tmem68, Tmem9b, Tmsb4x, Tnks2, Tpt1, Trim37, Tsc22d1, Tspan7, Tspyl1, Tubb4a, U2af2, Ubp1, Ubqln1, Usp22, Vamp2, Vbp1, Wbp1, Wbp2, Wdr13,
Wdr5, Ythdc1, Ywhah, Ywhaq, Ywhaz, Zbtb20, Zfpm1, Zfr

Study: GSE1556
